# Abiraterone acetate_AN3 CA

Organism: Homo sapiens
Source: Harmonizome dataset Tahoe Therapeutics Tahoe 100M Perturbation Atlas
Set type: drug perturbation
Association: gene-drug perturbation associations by differential expression of gene following drug perturbation
Measurement: gene expression by RNA-seq

Abiraterone acetate perturbation in AN3 CA cell line (Tahoe Therapeutics)

Increased expression (100):
EEF2, EIF4H, SRRM2, VEGFA, HNRNPA2B1, FGFR1, PRELID2, RPL3, ARHGAP21, HSP90AB1, PRRC2C, NCOR2, DDIT4, UTRN, HNRNPA1, SET, DYRK1A, PDE4D, DIPK2A, PHF3, PTTG1IP, SF3B1, KMT2E, LOC112694756, ZNF608,
PCBP2, ARID1B, PRRC2A, CABIN1, GSE1, MATR3, FLNA, BNIP3, DYNC1H1, BTAF1, MACF1, MYH9, KMT2C, SQSTM1, NFIB, PBX3, WDR45B, KAZN, SOX6, PER1, BRD2, PICALM, PLCG1, ZEB1, PRKG1,
CEP250, KIF11, DIP2C, TNIP1, HSPA8, MPRIP, EEF1A1, CTBP2, GPC6, SOBP, SPTAN1, EGFR, CALR, ANKRD36, BIRC6, PPFIA4, ZNF678, AHCYL2, SSBP2, DNAJB6, TOP2B, DROSHA, ELOVL5, PPP1R15A, YTHDC1,
ZNF516, USP9X, PCNT, RBM26, THSD4, PTP4A1, FCHSD2, PRKCE, UBA6, ZMIZ1, PNN, MEST, PRKAR1A, SPTBN1, GOLGA4, KDM1A, MLEC, EIF4B, RREB1, PDK4, FBN1, GNPDA1, PPP2R2A, PUM3, NFIA

Decreased expression (100):
GAPDH, VIM, PTMA, RPS6, HSP90AA1, MGP, RPS23, RPS24, CADM2, TMSB10, RPLP1, RPS8, RPLP2, FTL, RPL12, RPL35A, HSPA5, TPT1, RPS11, HMGB1, RPL31, RPS19, RPS25, MT2A, PABPC1,
SOX4, RPS12, RPL26, RPL32, HMGA1, RPS27A, SCD, RPL37, RPL8, RPS15, RPS5, RAD21, RPS29, RPL28, FNDC3B, RPL23, RPL34, S100A9, RPL5, CSDE1, TNPO1, ACTG1, GNB1, FOXC1, RPS17,
CENPF, RPS13, YWHAE, RPLP0, SEPTIN11, RPS21, DLG1, RPL11, PEG10, ATP1B3, RPS14, RPL7A, RPL17-C18orf32, PPP2CA, MEIS2, IER3, PFN1, RPL30, XRCC6, TPI1, COG5, RPS10, TUBA1B, ATP5F1B, RTN4,
IFT88, RPL39, UQCRB, POTEF, YWHAZ, FUS, RPS3, HSPB1, WASF2, HLA-B, FAM162A, MTHFD1L, RAB1A, S100A6, SBF2, RPL38, ZNF770, PRKDC, RPL36A, RPL4, COX20, RPL19, GPATCH8, EIF3D, GNAS
